Organism: Rattus norvegicus
Source: Enrichr library TG GATES 2020
Set type: genes differentially expressed in rat or human cells and tissues after a compound
Resource: https://toxico.nibiohn.go.jp/english/

Genes (745):
Abcb1a, Abcc2, Abhd13, Ablim3, Acbd4, Acer2, Ackr4, Acmsd, Aco2, Acsl3, Acsm3, Acsm5, Actmap, Actn1, Adamts7, Adh4, Adipor2, Adra1b, Afg2a, Ago2, Akap1, Akr7a3, Alad, Alas1, Alg12,
Alg2, Alpl, Amacr, Amigo3, Amot, Angptl2, Ankrd37, Antxr2, Anxa3, Anxa7, Dao, Apln, Apol7a, Aqp8, Arfgap3, Por, Arfrp1, Arhgap24, Arhgap26, Arhgap42, Arhgap6, Arhgdib, Arhgef19, Arhgef26, Arhgef3,
Arhgef37, Arl4d, Arrdc4, Arsb, Asap2, Asl, Aspg, Atad3a, Atp1b1, Atp23, Atp2b2, Atp6v0a2, Atp6v1h, Axl, Azin1, Bag2, Baiap2l1, Banp, Bcar3, Bcl2l11, Bcl6, Bdh1, Bdh2, Bet1l, Bfar,
Bhlha15, Bhlhe41, Bmf, Bnip3, Bop1, Btrc, Bysl, C1h11orf24, C2cd2l, C2h1orf162, C5l1, Capg, Carhsp1, CBM2, Cc2d2a, Ccdc134, Ccdc137, Ccdc86, Ccdc97, Ccl4, Ccnd1, Ccng1, Ccrl2, Cd53, Cd83,
Cd86, Cdc25b, Cdc37l1, Cdc42ep1, Cdc42ep4, Cdc50b, Cdh11, Cdk12, Cdkn1a, Cebpz, Cep152, Cep70, Cfap20, CGCT, Cgn, Chd1l, Chd7, Chmp4c, Chordc1, Cimap1b, Cks1b, Cldn25, Clec2l, Clec4a1, Clec4a2,
Clic4, Cmip, Cmpk2, Cmtm3, Cmya5, Cnksr3, Cnn3, Cnot9, Cnpl, Cog3, Coq10a, Coq8a, Coro1a, COX20B, Cpa3, Cpsf6, Cpt2, Cptp, Creld2, Cryl1, Ctdspl, Cth, Ctps1, Ctps2, Cxcl1,
Cxcl10, Cxcl12, Cxcr4, Cxhxorf38, Cyfip2, Cyp17a1, Cyp2u1, Cytip, Dab2ip, Dapk1, Dbt, Dcaf13, Ddb2, Ddit4, Ddx21, Dhcr7, Dhdds, Dhrs3, Dhx35, Dipk1a, Dkk2, Dmtn, Dnaaf10, Dnajb11, Dnajb9,
Dnajc12, Dnm1l, Dock10, Dph5, Dusp1, Dyrk2, Edc3, Edem1, Edrf1, Eef1akmt2, Eepd1, Eif1a, Eif2b3, Ell2, Emc9, Entpd5, Epha3, Eps8l2, Eri2, Esrrg, Etfbkmt, Evi2b, Exph5, Ext1, Extl1,
Fads1, Fam149a, Faxdc2, Fbxo46, Fcer1g, Fcgr3a, Fchsd2, Fdft1, Fem1c, Fen1, Fer1l5, Fga, Fgr, Fhl1, Fkbp11, Fkbp5, Fkbpl, Flad1, Flot1, Fmo2, Fmo3, Fmo5, Fndc3b, Foxa2, Foxh1,
Foxk2, Foxred1, Fyb1, Fzr1, Gadd45g, Galnt2, Gart, Gas5, Gask1b, Gbp2, Gbp7, Gclc, Gclm, Gfra3, Giot1, GM14744, GM28035, GM44505, Gmip, Gmppb, Gmps, Gna14, Gnat1, Golim4, Golph3l,
Got1, Gpatch4, Gpd1l, Gpd2, Gpr146, Gprasp2, Gprasp3, Gprc5c, Gsdmd, Gskip, Gstp1, Gstt2, Gucd1, Gucy1b2, Gzma, H1f0, Hacd3, Hccs, Hdc, Hdhd2, Hdhd3, Hdip1, Heatr1, Heatr6, Hecw2,
Heg1, Hes6, Hlcs, Hltf, Hmg20a, Hmgcs1, Hpgds, Hrk, Hsd17b2, Hspa13, Hspa14, Hspa1a, Hspa5, Hsph1, Hyal2, Hykk, Hyou1, Id2, Ier3, Ifi44, Ifi44l, Ifit1, Ifit2, Igf2bp3, Igll2,
Igtp, Il1a, Il1r1, Il1rap, Il1rn, Il6r, Il6st, Impact, Inhba, Insig2, Iqgap1, Irak3, Irf1, Irf2bp2, Irgq, Islr, Itgal, Itgb5, Itpr1, Jam2, Jpt2, Jund, Kank1, Kank2, Kat14,
Kcnj8, Kdm8, Kdsr, Khdrbs3, Kif16b, Kif21a, Kif3a, Kin, Klf10, Klf12, Klhl2, Klrk1, Kti12, L3hypdh, Large1, Lasp1, Lcp1, Ldlr, Lenep, Lgals2, Lgals3bp, Lgals8, Lgalsl, Lims2, Lin7a,
Lix1l, LOC100366216, LOC100909491, LOC100909928, LOC100910973, LOC100912606, LOC102546432, LOC102547700, LOC102549203, LOC102550246, LOC102551991, LOC102554026, LOC501038, Loxl1, Lpin1, Lpin2, Lrat, Lrp2, Lrrc8d, Lrrfip1, Lsm8, Ltv1, Ly75, Ly86, Lyrm2,
Lysmd2, Lyst, Lzts3, Mab21l3, Mafb, Magi3, Manf, Mapk14, Mcam, Mcts2, Mdh1, Med7, Mertk, Mest, Mfsd11, Mgam, Mgat2, Miga2, Mims1, Mkks, Mlh1, Mmachc, Mmd2, Mmgt2, Mon1b,
Mov10, Mphosph10, Mrpl12, Mrpl47, Mrps2, Mrs2, Ms4a6a, Msl3l2, Msmo1, Mt2, Mta3, Mthfr, Mtx3, Mx1, Mybl1, Myc, Myh7b, Myo1b, Myorg, Naa15, NAIP3, Nampt, Nat10, Nat8, Nat8f4,
Ncoa4, Ndc1, Ndufaf4, Nectin1, Nectin2, Nedd9, Net1, Neurl3, Nfat5, Nfatc2, Nfib, Nfil3, Nfya, Nkiras1, Nnmt, Noc2l, Nol8, Nol9, Nolc1, Nop56, Nop58, Nox4, Npas2, Nqo1, Nr0b2,
Nr3c2, Nsdhl, Nudcd1, Nudt4, Nus1, Oaf, Oaz2, Odc1, Olr59, Onecut1, Osbpl11, Osbpl7, Osgin1, Osgin2, Otud6b, P4ha1, Pa2g4, Pabpc1l2a, Pak1ip1, Palmd, Paqr7, Paxip1, Pbx3, Pcdh20, Pced1b,
Pcsk6, Pcsk9, Pde4b, Pdp2, Pfkfb1, Phldb2, Phospho2, Pigm, Pik3cb, Pinx1, Pkp2, Pla1a, Pla2g12a, Pla2g4a, Plcxd2, Pld1, Plekhb1, Plekhg5, Plin3, Pmp22, Pnn, Pno1, Polg2, Polr1a, Polr1b,
Polr3d, Ppcs, Ppfibp2, Ppif, Ppil4, Ppm1l, Ppp1r14a, Ppp1r9b, Preb, Prelid3b, Prkar2a, Prkcb, Prkra, Prlr, Proser2, Prr5, Prune2, Psd3, Psmb8, Ptger3, Ptgs1, Ptprf, Pts, Pxylp1, Pycard,
Rab11fip4, Rab3d, Rab40b, Rabep1, Rac2, Raf1, Ralgps2, Rangap1, Rapgef4, Rapgef5, Raph1, Rarres1, Rasgef1b, Rbm48, Rbp7, Rbpj, Rcan2, Rcbtb2, Reps2, Retreg1, Rfc3, Riox1, Ripply1, Rnd2, Rnf125,
Rnf213, Rnpc3, Rpap2, Rpf2, Rrp12, Rrs1, Rtp4, Rwdd4, Rxra, S100a4, S100a6, S100a9, Sall1, Sash1, Sash3, Saxo6, Scly, Sdc4, Sds, Sec22b, Sec23b, Sephs2, Serac1, Serpinb9, Sfmbt1,
Sfxn5, Sgf29, Sgk1, Sgpl1, Sh3gl3, Sh3yl1, Shank2, Shf, Shkbp1, Shld2, Sidt1, Slc12a3, Slc13a4, Slc13a5, Slc15a3, Slc16a10, Slc17a2, Slc19a2, Slc22a25, Slc22a8, Slc25a15, Slc25a32, Slc29a1, Slc34a2, Slc35b1,
Slc35d2, Slc35f6, Slc39a14, Ca1, Slc41a3, Slc44a1, Slc45a3, Slc46a3, Slc6a9, Slc9a6, Slc9a9, Slco2a1, Slx4ip, Smagp, Smim14, Smlr1, Snrnp48, Snrpf, Snx11, Sorl1, Spata13, Spon2, Spring1, Spsb1, Spsb3,
Sptbn2, Srgap2, St3gal1, St3gal6, Stac3, Stard13, Stat3, Steap3, Sult1c2a, Swsap1, Sys1, Tap1, Tardbp, Tars3, Tasor2, Tbc1d31, Tbccd1, Tbcel, Tbl1x, Tbrg4, Tc2n, Tcea3, Tcf7l2, Tcirg1, Tfcp2,
Tfrc, Tgfa, Tgfb3, Thbd, Them4, Thg1l, Thoc5, Thrb, Ticam1, Timm10, Timm17a, Timm22, Timm8a1, Timm9, Tmcc2, Tmcc3, Tmem150c, Tmem218, Tmem248, Tmem263, Tmem38b, Tmem39a, Tmem50b, Tmem64, Tmem98,
Tnfaip2, Tnfaip8l1, Tnfrsf14, Tom1l2, Tomm5, Trabd, Tradd, Traf3ip2, Trib3, Trim2, Trim24, TRIM34B, Trim36, Trim5, Trio, Trip6, Trmt61a, Tsc22d1, Tslig2, Tsr1, Ttc23, Ttpal, Uap1l1, Ubac1, Ube2e1,
Ube2g2, Ube2k, Ubl4a, Ubr7, Ugdh, Ugp2, Ugt2b34, Unc119, Usp2, Usp28, Usp36, Usp8, Utp15, Utp6, Veph1, Vezf1, Wasl, Wdr12, Wdr43, Wdr73, Wdr75, Whamm, Wrnip1, Xcl1, Xiap,
Xylt2, Yrdc, Zbtb4, Zfc3h1, Zfp143, Zfp189, Zfp354a, Zfp420, Zfp455l1, Zfp467, Zfp512b, ZFP750, Zfpm1, Zfr, Zmym4, ZNF25, ZNF436, Znrf1, Zscan12, Zswim6

Gene set: 6hr theophylline
